# MGS157 Human male vastus lateralis aging v young PMID 12783983

Organism: Homo sapiens
Source: Enrichr library SysMyo Muscle Gene Sets
Set type: genes differentially expressed in disease samples or models against controls
Resource: http://sys-myo.rhcloud.com/

Up-regulated or higher (207):
ABCA5, ABLIM1, ACP1, ACTG1, ADAM10, AGO2, AHNAK, ANAPC5, ANP32B, ANXA7, API5, ARHGAP29, ATXN1, BNIP3, BUB3, C9orf78, CACNB1, CALM1, CALM2, CALM3, CAPZA2, CBFA2T2, CD59, CDC42EP3, CDH13,
CDKN1A, CEBPB, CEP350, CERT1, CHRNA1, CIRBP, CKLF, CLIP1, CLK4, CLSTN1, COL4A3, COL4A5, COMT, CREBBP, CRIM1, CTNNA1, DDX24, DHX9, DIS3, DMD, DUT, DYNC1H1, DYRK1A, EFTUD2, EGLN1,
EHMT1, EIF4H, ELL2, EPC1, EWSR1, EXOSC8, FEZ2, FLRT3, FOXO1, FST, FUBP3, G3BP2, GADD45A, GCN1, GDA, GHR, GLG1, GORASP2, GSN, H2AZ2, H3-3A, H3-3B, HDAC4, HMGB1, HMGB2TRMT5,
HMGN2, HMGXB4, HNRNPA1, HNRNPA3, HNRNPC, HNRNPD, HNRNPH2, HNRNPK, HNRNPM, HNRNPR, HNRNPU, HPN, HPRT1, HSF2, HSPB8, HTATSF1, HYPK, IGFBP6, IL6R, ILF2, IP6K3, JAK2, KDM2A, KLF5, KLF9,
KRAS, LGR5, MAP4K3, MATR3, MBNL1, MKRN1, MORF4L2, MROH7, MRPL40, MT1F, MT1X, MT2A, MYH8, NAE1, NAP1L1, NBR1, NPM1CA3, NSF, NUDT21, NUP153, NUP88, NUP98, NUSAP1, OGT, OSBPL8,
OSBPL9, PALLD, PAM, PDE4B, PDLIM5, PHF3, PIAS1, PICALM, PIK3R1, PILRB, PRKRA, PRNP, PSMB4TPM3, PSMC6, PSMD5, QKI, RAB10, RAB21, RAN, RAP1B, RBM3, RBM39, RBMX, RBPJ, RNF103,
RNF103-CHMP3, RP11-252A24.7, RPL3, RPN1, RTN4, SCAND1, SCAPER, SEC63, SEPTIN2, SERF2, SERINC3, SFPQ, SIRT1, SKIC8, SLC44A2, SLC7A6, SLU7, SMARCE1, SNAP23, SNW1, SON, SREK1, SRP54, SRP68, SRSF11,
STAG2, SUMO2, TCERG1, TGFBR3, TJP2, TMEM167B, TMX1, TOMM20, TOP2B, TP53INP1, TP63, TRIM55, TRIOBP, TRIP12, TSNAX, TXNDC9, UBA2, UBE2B, UPF3A, USO1, USP1, USP6, VAMP3, VPS26A, WSB1,
XRCC6CDC16, XRN1, YWHAB, YWHAZ, YY1, ZFP36, ZFP36L2

Study: PMID:12783983
